# CPC006 A549 6H-BRD-K90826279-20.0

Organism: Homo sapiens
Source: Enrichr library LINCS L1000 Chem Pert
Set type: genes differentially expressed after treatment with a drug or compound
Resource: https://clue.io/

Up-regulated or higher (91):
- ACTN2 (actinin alpha 2)
- ADCY2 (adenylate cyclase 2)
- ADH5 (alcohol dehydrogenase 5 (class III), chi polypeptide)
- APOE (apolipoprotein E)
- ARHGAP33 (Rho GTPase activating protein 33)
- ARL4A (ARF like GTPase 4A)
- ASRGL1 (asparaginase and isoaspartyl peptidase 1)
- ATP2B1 (ATPase plasma membrane Ca2+ transporting 1)
- BAHCC1 (BAH domain and coiled-coil containing 1)
- C1orf56 (chromosome 1 open reading frame 56)
- C2CD5 (C2 calcium dependent domain containing 5)
- C5 (complement C5)
- CA4 (carbonic anhydrase 4)
- CACYBP (calcyclin binding protein)
- CASP10 (caspase 10)
- CBFA2T2 (CBFA2/RUNX1 partner transcriptional co-repressor 2)
- CBLL1 (Cbl proto-oncogene like 1)
- CCL25 (C-C motif chemokine ligand 25)
- CDH3 (cadherin 3)
- CDHR1 (cadherin related family member 1)
- CEP76 (centrosomal protein 76)
- CLCNKB (chloride voltage-gated channel Kb)
- CNTN1 (contactin 1)
- CRTAP (cartilage associated protein)
- DDB2 (damage specific DNA binding protein 2)
- DIAPH1 (diaphanous related formin 1)
- DSP (desmoplakin)
- EDA (ectodysplasin A)
- EDA2R (ectodysplasin A2 receptor)
- ELK1 (ETS transcription factor ELK1)
- EPN2 (epsin 2)
- ESM1 (endothelial cell specific molecule 1)
- FAM3A (FAM3 metabolism regulating signaling molecule A)
- FRS3 (fibroblast growth factor receptor substrate 3)
- GDI2 (GDP dissociation inhibitor 2)
- GLP2R (glucagon like peptide 2 receptor)
- GNG5 (G protein subunit gamma 5)
- HBB (hemoglobin subunit beta)
- HDAC6 (histone deacetylase 6)
- HSD17B11 (hydroxysteroid 17-beta dehydrogenase 11)
- IGFBP1 (insulin like growth factor binding protein 1)
- JUN (Jun proto-oncogene, AP-1 transcription factor subunit)
- KDM3A (lysine demethylase 3A)
- KERA (keratocan)
- LOC145678
- LSM14A (LSM14A mRNA processing body assembly factor)
- MAIP1 (matrix AAA peptidase interacting protein 1)
- MARS1 (methionyl-tRNA synthetase 1)
- MNAT1 (MNAT1 component of CDK activating kinase)
- NOS3 (nitric oxide synthase 3)
- NQO2 (N-ribosyldihydronicotinamide:quinone dehydrogenase 2)
- PKIG (cAMP-dependent protein kinase inhibitor gamma)
- PLP1 (proteolipid protein 1)
- PLS3 (plastin 3)
- PLXDC1 (plexin domain containing 1)
- PLXNA1 (plexin A1)
- PLXNB1 (plexin B1)
- PODXL (podocalyxin like)
- POLR3F (RNA polymerase III subunit F)
- POP5 (POP5 ribonuclease P/MRP subunit)
- PPARG (peroxisome proliferator activated receptor gamma)
- PPP1R14B (protein phosphatase 1 regulatory inhibitor subunit 14B)
- PRKAG2 (protein kinase AMP-activated non-catalytic subunit gamma 2)
- PRP4K (pre-mRNA processing factor kinase PRP4K)
- RFPL2 (ret finger protein like 2)
- RFX1 (regulatory factor X1)
- RIMS2 (regulating synaptic membrane exocytosis 2)
- RNASEH2A (ribonuclease H2 subunit A)
- RPL31 (ribosomal protein L31)
- SERPINB3 (serpin family B member 3)
- SIKE1 (suppressor of IKBKE 1)
- SLC17A2 (solute carrier family 17 member 2)
- SLC22A1 (solute carrier family 22 member 1)
- SLC25A13 (solute carrier family 25 member 13)
- SLC30A10 (solute carrier family 30 member 10)
- SLC38A6 (solute carrier family 38 member 6)
- SLC3A2 (solute carrier family 3 member 2)
- SNAPC3 (small nuclear RNA activating complex polypeptide 3)
- SOD2 (superoxide dismutase 2)
- SOX11 (SRY-box transcription factor 11)
- SPINK2 (serine peptidase inhibitor Kazal type 2)
- SPPL2B (signal peptide peptidase like 2B)
- SQLE (squalene epoxidase)
- SRC (SRC proto-oncogene, non-receptor tyrosine kinase)
- SRGN (serglycin)
- SRPK3 (SRSF protein kinase 3)
- SSTR3 (somatostatin receptor 3)
- TRIM13 (tripartite motif containing 13)
- UBE2C (ubiquitin conjugating enzyme E2 C)
- ZNF839 (zinc finger protein 839)
- ZPBP (zona pellucida binding protein)

Down-regulated or lower (22):
FBXO5, EML3, AQP1, ACOT7, EED, ANK1, LHCGR, ALDH7A1, CTRB2, BICD2, CENPC, PROM1, ANKRD2, TEAD3, IPO7, DHX34, ANKRD36BP2, ACADL, FMO2, XBP1, HUS1, LMX1B
